Organism: Homo sapiens
Source: Enrichr library LINCS L1000 Chem Pert
Set type: genes differentially expressed after treatment with a drug or compound
Resource: https://clue.io/

Up-regulated or higher (154):
LTBP4, ZBTB24, TBC1D9, ACOX1, MIF, NPAS2, SYTL2, COLGALT2, ARHGAP22, ATP9B, CD3E, KCNQ1, PLCB3, SOX11, LAMA2, APOA1, ATXN10, WASHC3, GYS1, ALG12, ATP5PD, NR3C1, HLA-F-AS1, HFE, APLNR,
ALMS1, RETSAT, ASPH, ABHD6, KCND3, IGF1R, CLCN3, ENPP1, HUS1, LIMCH1, PTPN12, LOC100287483, PRAMEF11, PMPCA, NPEPL1, DKK3, GINS2, AKR1C3, KIAA0509, MTMR1, KDR, NPAS1, ORC1, DTX2, LAMA1,
CASKIN2, KAZN, AOX1, CCL18, KDM6A, BCKDHB, GRIN1, DPT, ANXA11, ITCH, RREB1, TBC1D1, NR2F6, ARPC2, PRUNE1, ATP6V1F, H2BC21, DHRS12, SKIC2, FKBP1A, RNF167, CDC14B, CRYGB, CMAS, IGSF3,
BABAM2, CALM1, SYNRG, CCDC144A, NR3C2, OLFM1, CLDN18, RPA1, REEP4, ITGB4, FAM53B, ABCF2, ASMTL, ATRX, ADAM17, RGS2, HUNK, TMEM97, BBS9, DENND5B, KRT5, HLF, UBE2C, PSG1, KRT31,
CRYGC, KAZALD1, CTSS, ARHGAP19, LAMP2, RARB, GAPDH, IL16, INPP5B, MVB12B, CYP1A2, ST3GAL6, ZNF407, CANT1, TCF21, CD80, PROS1, GJB5, PKLR, BAX, HLTF, ARID1A, DPH2, IFT74, DDIT4,
KIR3DL1, NRG1, ITGA8, GJB3, AP1S1, ALPG, PPP6R1, CALHM2, AURKA, GDF11, HOXB8, CYLD, KCNA3, ABI2, HGD, NRXN2, ITGB3, IQGAP1, RBM6, AKR1C1, TAF6, PRPF18, PCDHB17P, INO80B, KIF1C,
PNLIPRP2, HDGFL3, ZNF132, GP9

Down-regulated or lower (31):
DDX3X, CLASRP, HEATR1, FBXO28, CPS1-IT1, MAPKAPK2, PTPN1, CYP3A43, CALML5, HINT1, EIF3M, TP53BP1, ATP2A3, ATP2B2, DYNLL1, GNPDA1, FDFT1, RPN1, CHI3L1, NUSAP1, EED, DYNLT1, CCNH, CARMIL1, PTK2B,
BBS4, ATF4, RECK, CNDP2, NUS1P3, RAC2

Gene list: CPC006 HA1E 6H-BRD-K53903639-80.0
